Set: CRCGN010_HEPG2_24H:I20
Species: Homo sapiens
Database: Harmonizome dataset Carcinogenome Chemical Perturbation Carcinogenicity Signatures
Description: ciprofibrate 10.69 um perturbation at 24 h in HEPG2 (Carcinogenome)
Set type: small molecule perturbation
Association: gene-small molecule perturbation associations by differential expression of gene following small molecule perturbation
Measurement: gene expression by L1000 assay

Increased expression (25):
- CHMP6 (charged multivesicular body protein 6)
- LCN2 (lipocalin 2)
- P4HTM (prolyl 4-hydroxylase, transmembrane)
- ST3GAL5 (ST3 beta-galactoside alpha-2,3-sialyltransferase 5)
- ABCC5 (ATP binding cassette subfamily C member 5)
- MEF2C (myocyte enhancer factor 2C)
- CASP2 (caspase 2)
- PLSCR1 (phospholipid scramblase 1)
- LOC122526780 (uncharacterized LOC122526780)
- TIAM1 (TIAM Rac1 associated GEF 1)
- GSTZ1 (glutathione S-transferase zeta 1)
- GPATCH8 (G-patch domain containing 8)
- MAST2 (microtubule associated serine/threonine kinase 2)
- CHN1 (chimerin 1)
- CIAO3 (cytosolic iron-sulfur assembly component 3)
- PLCB3 (phospholipase C beta 3)
- UBQLN2 (ubiquilin 2)
- UCKL1 (uridine-cytidine kinase 1 like 1)
- TCFL5 (transcription factor like 5)
- TPM3 (tropomyosin 3)
- IKZF1 (IKAROS family zinc finger 1)
- HLA-DMA (major histocompatibility complex, class II, DM alpha)
- DPY19L1 (dpy-19 like C-mannosyltransferase 1)
- APOBEC2 (apolipoprotein B mRNA editing enzyme catalytic subunit 2)
- EGF (epidermal growth factor)

Decreased expression (18):
DHRS7, TIMM9, TARBP1, CNDP2, OXA1L, PRPF4, EIF5, CD320, HSD17B11, DNM1L, HMG20B, RNF167, PEG10, MAPK13, ADI1, TAGLN2, PCNA, PCK2
